Organism: Homo sapiens
Source: Enrichr library LINCS L1000 Chem Pert
Set type: genes differentially expressed after treatment with a drug or compound
Resource: https://clue.io/

Up-regulated or higher (88):
CALU, SYK, CLEC4A, FRS2, PKP3, BBS4, CCKBR, AMFR, DENR, TIPARP, PRCP, BMP10, MPC2, DMWD, CLCNKB, KRT84, STK10, CCT6A, PAGR1, ATP6V0E1, H3C3, DGAT1, EHD2, ARIH1, CTSE,
KIF22, GTF2H3, CAPN10, GPER1, C11orf71, PSMB5, CLDN15, ETV2, CYP51A1, TCP10L, COL19A1, CGREF1, CLASP2, KIF2C, BIRC2, ART1, CD33, PROS1, CPN2, GRIK1, FTSJ1, SORBS3, BHLHE40, BCL6, RAP1GAP,
COLGALT2, HBB, CAPN1, EDEM1, ADAMTS13, ENTREP3, ABCC6, AGL, GLO1, HCCS, WSB1, ARHGAP12, GNL3L, ABLIM1, TAF4, C1orf35, H2BC21, ARHGAP33, EPHA3, DBI, CHRNG, APBA1, ACTB, EPOR, CD47,
PTK2B, ELP4, PPARG, AGO2, HIGD1B, QKI, IGHM, ADAM28, FOSL2, ATF4, COL1A1, CRBN, IPPK

Down-regulated or lower (80):
ABCA5, ABCA6, ACOX1, ACSBG1, ADCK2, ADRB2, AGGF1, AK2, ALAD, ALOX12, APBB2, ARHGAP25, ARL1, ARL4C, ARSJ, ASS1, ATP6V1D, AURKA, BBLN, BCAT1, BTBD7, BTD, C2, CA5BP1, CASP10,
CCNF, CDHR1, CDKN2A, CHST3, CLN5, CNGB3, COBLL1, COPB2, DNAJB6, DPP6, EED, EVA1B, FAM149B1, FBXO9, FIRRM, FKBP4, FXYD5, GABRE, GABRQ, GAD1, GCNT3, GIP, GP2, GPX7, GYG2,
HEBP1, HLA-DMA, HLF, HLTF, HSPH1, IDH3G, IGFBP1, IGFBP2, IGHM, LINC01565, LPGAT1, PARP2, PDIA6, PLSCR1, RETREG2, SESN1, SH3BP5, SMC4, TNIP1, TOMM70, TSPAN4, ZNF586, ZNF783, ZNF787, ZNF79,
ZNHIT3, ZNHIT6, ZSCAN12, ZSCAN16, ZYX

Gene list: CPC012 A549 6H-wortmannin-10.0
